Organism: Homo sapiens
Source: Enrichr library LINCS L1000 Chem Pert
Set type: genes differentially expressed after treatment with a drug or compound
Resource: https://clue.io/

Up-regulated or higher (52):
- BCAP29 (B cell receptor associated protein 29)
- AHCYL2 (adenosylhomocysteinase like 2)
- DRD1 (dopamine receptor D1)
- PPP1R14D (protein phosphatase 1 regulatory inhibitor subunit 14D)
- ARID5B (AT-rich interaction domain 5B)
- SLC27A3 (solute carrier family 27 member 3)
- LPCAT4 (lysophosphatidylcholine acyltransferase 4)
- NEDD4L (NEDD4 like E3 ubiquitin protein ligase)
- PRCP (prolylcarboxypeptidase)
- TAF6 (TATA-box binding protein associated factor 6)
- HAVCR1 (hepatitis A virus cellular receptor 1)
- CCDC59 (coiled-coil domain containing 59)
- ARID1A (AT-rich interaction domain 1A)
- NOL3 (nucleolar protein 3)
- CELF3 (CUGBP Elav-like family member 3)
- ETF1 (eukaryotic translation termination factor 1)
- LGI1 (leucine rich glioma inactivated 1)
- RRN3 (RNA polymerase I transcription factor RRN3)
- ESR1 (estrogen receptor 1)
- HBS1L (HBS1 like translational GTPase)
- NRSN2 (neurensin 2)
- NPHP4 (nephrocystin 4)
- DTNA (dystrobrevin alpha)
- ARFIP1 (ARF interacting protein 1)
- FBXL6 (F-box and leucine rich repeat protein 6)
- LAP3 (leucine aminopeptidase 3)
- NPAS2 (neuronal PAS domain protein 2)
- FTH1P5 (ferritin heavy chain 1 pseudogene 5)
- PRDX1 (peroxiredoxin 1)
- RETREG2 (reticulophagy regulator family member 2)
- CUL5 (cullin 5)
- NRF1 (nuclear respiratory factor 1)
- ADRB3 (adrenoceptor beta 3)
- CCDC25 (coiled-coil domain containing 25)
- CYP1A2 (cytochrome P450 family 1 subfamily A member 2)
- GATA2 (GATA binding protein 2)
- IL1R2 (interleukin 1 receptor type 2)
- TRIM13 (tripartite motif containing 13)
- CDC14A (cell division cycle 14A)
- CTAGE11P (CTAGE family member 11, pseudogene)
- BBIP1 (BBSome interacting protein 1)
- LRPAP1 (LDL receptor related protein associated protein 1)
- ABCF2 (ATP binding cassette subfamily F member 2)
- BMP3 (bone morphogenetic protein 3)
- AFF1 (ALF transcription elongation factor 1)
- P2RY2 (purinergic receptor P2Y2)
- BTBD2 (BTB domain containing 2)
- GAS1 (growth arrest specific 1)
- C11orf71 (chromosome 11 open reading frame 71)
- CYTH1 (cytohesin 1)
- CDKN1B (cyclin dependent kinase inhibitor 1B)
- SLC5A6 (solute carrier family 5 member 6)

Down-regulated or lower (39):
- NPC1 (NPC intracellular cholesterol transporter 1)
- ANGPT2 (angiopoietin 2)
- BLOC1S1 (biogenesis of lysosomal organelles complex 1 subunit 1)
- KCNJ12 (potassium inwardly rectifying channel subfamily J member 12)
- NR0B2 (nuclear receptor subfamily 0 group B member 2)
- LHCGR (luteinizing hormone/choriogonadotropin receptor)
- COLGALT2 (collagen beta(1-O)galactosyltransferase 2)
- XBP1 (X-box binding protein 1)
- CYP39A1 (cytochrome P450 family 39 subfamily A member 1)
- GTF2E2 (general transcription factor IIE subunit 2)
- SLC25A46 (solute carrier family 25 member 46)
- NR0B1 (nuclear receptor subfamily 0 group B member 1)
- UTP25 (UTP25 small subunit processome component)
- BBIP1 (BBSome interacting protein 1)
- SNHG20 (small nucleolar RNA host gene 20)
- BLTP2 (bridge-like lipid transfer protein family member 2)
- ARHGAP35 (Rho GTPase activating protein 35)
- CDK10 (cyclin dependent kinase 10)
- GCAT (glycine C-acetyltransferase)
- CAPN1 (calpain 1)
- ABCA5 (ATP binding cassette subfamily A member 5)
- KAT8 (lysine acetyltransferase 8)
- SYK (spleen associated tyrosine kinase)
- UBR7 (ubiquitin protein ligase E3 component n-recognin 7)
- ABCA6 (ATP binding cassette subfamily A member 6)
- ATN1 (atrophin 1)
- KRT4 (keratin 4)
- KCNMA1 (potassium calcium-activated channel subfamily M alpha 1)
- PRPF18 (pre-mRNA processing factor 18)
- ULK2 (unc-51 like autophagy activating kinase 2)
- IL16 (interleukin 16)
- ATXN7L1 (ataxin 7 like 1)
- NEMP1 (nuclear envelope integral membrane protein 1)
- ARID4A (AT-rich interaction domain 4A)
- NOS3 (nitric oxide synthase 3)
- ADRA1A (adrenoceptor alpha 1A)
- TAX1BP3 (Tax1 binding protein 3)
- MPZL1 (myelin protein zero like 1)
- B4GALT1 (beta-1,4-galactosyltransferase 1)

Gene list: CPC011 A549 6H-ozagrel hydrochloride-10.0
